Gene set: SCN4B
Species: Homo sapiens
Database: Harmonizome dataset CM4AI KOLF21J CRISPRi Gene Perturbation Atlas
Description: sodium channel, voltage gated, type IV beta subunit. The protein encoded by this gene is one of several sodium channel beta subunits. These subunits interact with voltage-gated alpha subunits to change sodium channel kinetics. The encoded transmembrane protein forms interchain disulfide bonds with SCN2A. Defects in this gene are a cause of long QT syndrome type 10 (LQT10). Three protein-coding and one non-coding transcript variant have been found for this gene.[provided by RefSeq, Mar 2009] (NCBI Entrez Gene Database, 6330)
Set type: gene perturbation
Association: gene-gene perturbation associations by differential expression of gene A following perturbation of gene B
Measurement: gene expression by RNA-seq

Increased expression (248):
NIPAL4, DAPL1, MAGED4, OPN1LW, SBSN, GPRC5A, ANKK1, IGSF22, UBQLNL, C6orf163, SERPINA5, MAGIX, WFDC6, SDSL, RSPH1, ZAN, OR2AT4, TEX29, USP26, ASGR2, LRRC31, CCDC89, ICAM2, FGF7, CD33,
PTPRK, ZIC4, GGACT, BTBD19, TXNL4A, SIGLEC7, ADGRF1, PADI3, ATP6V0D2, MSANTD1, VCX3B, C5AR2, OR51I2, CCDC13, GPBAR1, OR4M2, TMEM88, ZPLD1, AOC1, CAMK1G, ALDH8A1, LIPJ, PTGFR, RFPL3, UNC45B,
REN, KDM6B, FAM86B2, C7orf25, DNAJC5B, OLIG3, KCNJ9, COLEC10, KLRK1, TXNDC2, FABP1, GPR151, THRSP, TNFRSF4, NYAP2, NR4A3, PNLDC1, ATP13A4, C2orf78, ATP13A5, SOAT2, TAS2R10, FPR1, RFX6, SBK3,
LGI3, XPNPEP2, HRH1, INHBB, PCDH8, TM4SF1, BCL2A1, ITGB3, AVPR1B, KRT80, SIRPD, KLK9, CEACAM6, CHI3L1, TOMM20L, VWA3B, IFNL4, ASB4, GATA1, DRD1, ENTPD8, CCDC27, VWA7, STING1, IP6K3,
EIF4E1B, H4C12, LMX1B, GBX1, AKAIN1, SERPINB2, CBLIF, GPR150, FAIM2, MSMP, NKX6-2, CCN6, P3R3URF, HIGD2B, H3-5, OTOP2, LTB, CDH10, ACKR2, TFAP2A, MBOAT4, EXOC3L1, SLC25A52, ALAS2, CREB3L3,
PMP2, CPO, GABRD, CMTM5, ANKRD62, PRND, MYH15, MYH13, FZD1, CCR4, PGA5, ACE2, BPIFB1, KAZALD1, CXCR6, DEFB107B, TNR, GDF9, CPA4, FGFBP1, FRK, EGFL7, HTATSF1, KIF19, C19orf84,
GABPB2, THOP1, PPP6R1, PADI4, IRF2, MRPL4, DENR, MYO1D, RFC1, ZNF844, RABGAP1, SRI, RPS6, RSRC2, ABRAXAS1, ATF6, PMAIP1, TNRC6A, CDA, ABRACL, TMEM200C, RPS24, RPL5, RPS23, PDLIM2,
IFI30, IL1A, RAMP3, C5AR1, OR2B6, DEFB131B, GOLGA8K, DPP4, HDHD5, MSANTD7, PNKD, MORF4L1, GSTP1, RPS21, FKBPL, NEK9, COPE, TRIM21, HJV, TAB1, THRAP3, RNF214, CBR1, ZNF419, GPALPP1,
HSF1, NOL4L, EDA2R, ANAPC11, XKR8, NETO2, CTTNBP2NL, RASSF4, RARRES2, BRI3BP, FLRT3, OXCT2, GSG1L, RNF208, SULT1A2, PCDHA5, ANXA11, PON2, LRFN1, RPL21, KCNQ4, CHGA, ALKBH1, WHAMM, ISG15,
ZBED8L, ARMC5, SKAP1, SOD2, TANGO6, BDH1, ADCY7, EYS, ZC3H12C, ARHGEF2, PUDP, SYNM, MED25, PCTP, TRIM27, SAP18, STARD9, ZNF18, AFF2, MFSD8, EPHA10, PRMT6, RAP2C

Decreased expression (132):
FGF8, CNTFR, CCNA1, GPR82, TICAM1, PPEF1, ERN2, PLPP7, SLC28A1, SLCO1C1, SLC51B, DUSP15, DRP2, SLC16A11, IGFL4, NOTO, KCNJ8, GPR20, LRRC66, GRPEL2, BHLHE40, EVPL, POSTN, PCDHGA12, PRSS22,
DCST1, FAM221B, C9orf152, TRIM72, KCNRG, ARHGAP20, NYX, EMP1, LY6H, BDKRB2, CFAP157, P2RX2, P2RX1, TMPRSS5, ACTA2, SPACA9, TMEM35A, C17orf113, PABPC1L2A, PCDH12, LTBP2, C10orf105, ARHGDIB, CATSPERT, CBX8,
MAMLD1, MYT1, LIN7B, IQSEC3, PEA15, HHIPL1, ANO4, CCDC14, IPO13, SLC23A2, SPTLC1, INSC, TTYH2, RNF170, PPP1R36, MMP19, ADGRF3, KRI1, IFIT5, MAP3K6, RIC1, PPIL2, ADRA1D, PHETA1, SPDYE16,
FAM186B, GLRA2, WDR5, PPP1R11, ADAP2, ACOX2, PIH1D1, RDH12, SLC9B1, AP1S2, ORC2, TSPAN6, PTPN21, MRGPRF, ADCK5, MYT1L, MROH1, SNX11, RPIA, GAS2L3, SLC25A29, ZP3, TBC1D7-LOC100130357, SLC35A5, KCTD18,
POU6F1, SERPINI2, KCNE5, TNFSF4, WNT5A, DPYD, SERTAD4, CRTAC1, SLC47A2, TIGD6, ALKBH8, DDX43, LECT2, PLXNB2, ZNF454, EFL1, NAXD, TMEM179B, TRMT13, UNC45A, ZNF225, NAA60, MYO9B, SLC25A12, ARL5B,
DPH5, SH2D2A, SH3GLB1, PANK2, PLA2G12A, SLC35G2, CAPRIN1
